CPC018 MCF7 24H-u-0126-10.0
Homo sapiens, Enrichr library LINCS L1000 Chem Pert

Set type: genes differentially expressed after treatment with a drug or compound
Resource: https://clue.io/

Up-regulated or higher (46):
ABCC5, ABCC6, ACOX3, ADH5, AMDHD2, AOAH, APMAP, ARID4B, BRD3OS, CCKBR, CDC14B, CDKN2A, CHAC1, DBI, DDX4, DTL, ENTREP3, ERG28, FOXM1, GATA2, GRIK1, HAB1, HLA-DRA, IGF1R, IL6ST,
ITGA2, KAT7, KBTBD11, KHDRBS3, MSX1, NFIB, NRG1, OSBPL7, OTOF, PNP, PRY, PTK2B, RAD50, RTN3, SYNGR3, TAF6, TM4SF1, TMEM230, YME1L1, ZNF10, ZWINT

Down-regulated or lower (31):
- AHNAK (AHNAK nucleoprotein)
- AIMP2 (aminoacyl tRNA synthetase complex interacting multifunctional protein 2)
- AP1M2 (adaptor related protein complex 1 subunit mu 2)
- ATP2A3 (ATPase sarcoplasmic/endoplasmic reticulum Ca2+ transporting 3)
- BFAR (bifunctional apoptosis regulator)
- BHLHE40 (basic helix-loop-helix family member e40)
- BLCAP (BLCAP apoptosis inducing factor)
- CASP10 (caspase 10)
- CCDC33 (coiled-coil domain containing 33)
- CCDC40 (coiled-coil domain 40 molecular ruler complex subunit)
- CD24 (CD24 molecule)
- CDC5L (cell division cycle 5 like)
- CHRNG (cholinergic receptor nicotinic gamma subunit)
- CIB2 (calcium and integrin binding family member 2)
- DECR2 (2,4-dienoyl-CoA reductase 2)
- DRD1 (dopamine receptor D1)
- EMC7 (ER membrane protein complex subunit 7)
- FDFT1 (farnesyl-diphosphate farnesyltransferase 1)
- FEZ2 (fasciculation and elongation protein zeta 2)
- GP9 (glycoprotein IX platelet)
- HES1 (hes family bHLH transcription factor 1)
- HLA-DMA (major histocompatibility complex, class II, DM alpha)
- HMBS (hydroxymethylbilane synthase)
- MAPKAPK5 (MAPK activated protein kinase 5)
- NENF (neudesin neurotrophic factor)
- NRCAM (neuronal cell adhesion molecule)
- POP4 (POP4 ribonuclease P/MRP subunit)
- RALGDS (ral guanine nucleotide dissociation stimulator)
- RAP1GAP (RAP1 GTPase activating protein)
- TFDP1 (transcription factor Dp-1)
- TIMM17B (translocase of inner mitochondrial membrane 17B)
